CPC013 ASC 24H-BRD-A10523515-10.0
Homo sapiens, Enrichr library LINCS L1000 Chem Pert

Set type: genes differentially expressed after treatment with a drug or compound
Resource: https://clue.io/

Up-regulated or higher (3):
- EPS15 (epidermal growth factor receptor pathway substrate 15)
- INHBE (inhibin subunit beta E)
- NRP1 (neuropilin 1)

Down-regulated or lower (10):
- ARHGAP25 (Rho GTPase activating protein 25)
- ASRGL1 (asparaginase and isoaspartyl peptidase 1)
- CCR9 (C-C motif chemokine receptor 9)
- CHRNA4 (cholinergic receptor nicotinic alpha 4 subunit)
- CORO1A (coronin 1A)
- JPT2 (Jupiter microtubule associated homolog 2)
- MYL9 (myosin light chain 9)
- PIGB (phosphatidylinositol glycan anchor biosynthesis class B)
- RBM15B (RNA binding motif protein 15B)
- SLC5A6 (solute carrier family 5 member 6)
